Set: 28d AAF
Species: Rattus norvegicus
Database: Enrichr library TG GATES 2020
Set type: genes differentially expressed in rat or human cells and tissues after a compound
Resource: https://toxico.nibiohn.go.jp/english/

Genes (2288):
2610008E11Rikl, Aarsd1, Aatf, Abat, Abca3, Abca4, Abca5, Abca8, Abca8a, Abcb10, Abcb1a, Abcc1, Abcc3, Abcc4, Abcc6, Abcc8, Abcc9, Abcg5, Abhd2, Abhd4, Abhd5, Abi3bp, Ablim3, Acacb, Acad10,
Acad9, Acads, Acat1, Acat2, Acbd6, Acer3, Ackr4, Ackr5, Acly, Acmsd, Acot13, Acot2, Acot4, Acot7, Acot9, Acp1, Acp3, Acp5, Acsm3, Acsm5, Acta1, Actg1, Acvr1, Acyp1, Acyp2,
Adam22, Adam8, Adamts7, Adap2, Adgrg2, Adgrl1, Adh1c, Adipor2, Adra2c, Aebp2, Aen, Afg1l, Afg2b, Afm, Agfg1, Agfg2, Aggf1, Agl, Agpat2, Agpat5, Agtpbp1, Agtr1a, Agxt2, Ahsp, Aifm1,
Aifm2, Aig1, Aimp1, Aimp2, Ajuba, Ak1, Ak2, Ak6, Akap11, Akap7, Akr1a1, Akr1b15, Akr1c19, Akr1c3l1, Akr7a3, AKR7A5, Akt1s1, Aktip, Alas1, Aldh1a1, Aldh1a3, Aldh1l2, Aldh3a1, Alg10, Alg13,
Alox15, Alox5, Amacr, Ammecr1l, Amn1, Amt, Anapc11, Ankh, Ankrd13d, Ankrd17, Ankrd40, Ankrd46, Ankrd49, Ankzf1, Ano7, Antxr2, Anxa2, Anxa4, Anxa7, Dao, Ap5z1, Apbb2, Apln, Aplnr, Apmap,
Apoa4, Apob, Apoc2, Apoc3, Apol7a, Apol9a, App, Appbp2, Appl1, Aprt, Aqp1, Aqp5, Aqp7, Araf, Arap1, Arap2, Arel1, Arf1, Arf6, Por, Arfrp1, Arhgap12, Arhgap21, Arhgap23, Arhgap26,
Arhgap35, Arhgap42, Arhgap6, Arhgdia, Arhgef15, Arhgef19, Arhgef2, Arhgef28, Arid4a, Arih1, Arih2, Armc10, Armc8, Armcx3, Arnt, Arpc4, Arpp19, Arrdc3, Arsa, Arsb, Arsk, Art1, Asah1, Ascl2, Ash1l,
Ash2l, Asl, Asmt, Aspg, Tat, Atg12, Atg9a, Atosa, Atp2a2, Atp2b1, Atp5if1, Atp6ap1, Atp6ap2, Atp6v0b, Atp6v1c1, Atp6v1d, Atp6v1f, Atpaf1, Atrn, Atrx, Atxn1l, Atxn7l1, Atxn7l3b, Avl9, Avpi1,
Awat1, B3glct, B4galt3, B4galt5, Bace1, Bad, Bag2, Bag3, Banf1, Baz1a, Bbs4, Bbs5, Bcat2, Bcl2l1, Bcl2l11, Bcl6b, Bcl9l, Bclaf1, Bclaf3, Bdkrb2, Bdp1, Bicd2, Bicral, Bkgd, Bloc1s2,
Bloc1s6, Bmf, Bmp2k, Bmp5, Bmp6, Bmp8a, Bola2, Bpgm, Bpifb1, Brcc3, Brd1, Brd10, Brd4, Brix1, Brwd3, Bscl2, Bspry, Btbd10, Btbd2, Btg2, Btg3, Bud23, Bysl, C10h5orf15, C17h5orf24,
C19h19orf53, C1galt1, C1h19orf48, C1h19orf81, C1S1, C2cd2, C5h9orf152, C8g, Ca2, Ca3, Ca4, Ca5b, Cab39l, Cabp1, Cachd1, Cacng2, Cacng7, Cadm1, Calcb, Calm1, Calu, Camsap2, Cap1, Capn2, Capn5,
Card10, Cars1, Cask, Casp12, Casp3, Casp4, Casp6, Casz1, CAT4, Catsperz, Cavin2, Cbll1, CBM2, Cbr4, Cbx1, Cc2d1b, Ccar1, Ccdc107, Ccdc167, Ccdc25, Ccdc28a, Ccdc28b, Ccdc3, Ccdc34, Ccdc43,
Ccdc47, Ccdc59, Ccdc66, Ccdc68, Ccdc71, Ccdc86, Ccer2, Ccl5, Ccn5, Ccnd1, Ccng1, Ccng2, Ccnl2, Ccno, Ccr1, Ccser2, Cct3, Cct4, Cct5, Cct7, Cct8, Cd14, Cd2, Cd24, Cd276,
Cd302, Cd63, Cd8a, Cd99l2, Cdc27, Cdc42se1, Cdc50b, Cdh13, Cdh2, Cdh22, Cdhr2, Cdip1, Cdk20, Cdk2ap1, Cdk5, Cdk5r2, Cdkl2, Cdkn1a, Cdv3, Cdyl, Cemip, Cemip2, Cenpm, Cenpv, Cep164,
Cep170, Cep170b, Cep41, Cep57, Cep70, Cep76, Cers6, Cetn2, Cfap20, Cfd, Cfl2, Cflar, Cgref1, Cgrrf1, Chac2, Champ1, Chd1, Chd3, Chdh, Chek1, Chka, Chordc1, Chpt1, Chst12, Chst6,
Ciao1, Ciao2b, Cidea, Cimap1b, Cinp, Cirsr, Cisd1, Cish, Cited4, Ciz1, Ckap4, Clasp1, Cldn10, Cldn12, Cldn25, Cldnd1, Clec10a, Clec2d2l2, Clic4, Clmb, Cln3, Clpp, Clpx, Clu, Clybl,
Cmpk2, Cmtm6, Cnn3, Cnot6l, Cnpl, Cnpy3, Col13a1, Col14a1, Col18a1, Col4a3, Colgalt1, Commd3, Commd8, Comp, Comtd1, Coq10a, Coq9, Corin, Coro2a, Cox14, Cox16, Cpa3, Cpne2, Cpne8, Cpq,
Cpsf6, Cpt1a, Cr1l, Crat, Creb3, Crebl2, Crebzf, Creg1, Creld1, Creld2, Crem, Crip2, Crnkl1, Crocc, Crppa, Cry2, Cryab, Crybg2, Crygs, Csf2, Csf3r, Csnk1e, Csnk1g3, Csnk2a1, Csnk2a2,
Csnk2b, Csrp1, Csrp2, Cstf2, Cstf2t, Cstf3, Ctdsp2, Ctps1, Ctsc, Ctsl, Cul4b, Cutal, Cxcl12, Cxhxorf38, Cxxc5, Cyb561, Cyb5r3, Cyba, Cyfip2, Cyp1a1, Cyp1a2, Cyp20a1, Cyp2a1, Cyp2c13, Cyp2d4,
Cyp2j3, Cyp2j4, Cyp2t1, Cyp4a8, Cyp4f17, Cyp4f4, Cyp4f5, Cyp4v3, Cyp7a1, Cyria, Cystm1, Cyth2, Daam1, Dab1, Dapk3, Dbndd2, Dbr1, Dcaf8, Dck, Dclre1a, Dcp2, Dctn4, Dctpp1, Ddah1, Ddb2,
Ddc, Ddhd1, Ddi2, Ddias, Ddit3, Ddx1, Ddx18, Ddx19b, Ddx21, Ddx27, Ddx39a, Ddx5, Ddx52, Ddx59, Decr1, Def8, Dele1, Dennd2a, Dennd5a, Deptor, Det1, Dgkd, Dgkq, Dgkz, Dguok,
Dhdds, Dhps, Dhrs7b, Dhx16, Dhx30, Dhx58, Dio3, Dis3l2, Disp1, Dlc1, Dlgap1, Dlgap4, Dmgdh, Dnaja2, Dnajb2, Dnajb9, Dnajc12, Dnajc30, Dnase2, Dnm1l, Dnpep, Dock10, Dock5, Dock9, Donson,
Dph3, Dph5, Dpp8, Dpy19l1, Dpy19l3, Dpyd, Dpysl2, Dpysl3, Dpysl4, Dram1, Drd4, Dspp, Dtwd2, Dus1l, Dusp10, Dusp6, Dut, Dync1h1, Dync2h1, Dync2i1, DYNLT1A, Dyrk2, Dzip3, Echdc2, Echdc3,
Eci1, Edn1, Eea1, Eef1akmt1, Eef1d, Eef1g, Eeig2, Efcab7, Efna1, Efna5, Efr3a, Egln3, Ehbp1, Ehd4, Eif1-ps3, Eif1ax, Eif2ak1, Eif2ak2, Eif2b3, Eif2b5, Eif2d, Eif2s1, Eif3a, Eif3d, Eif3g,
Eif3i, Eif3l, Eif4e3, Eif4ebp1, Eif4g2, Eif6, Elapor1, Elf1, Elmo2, Elovl5, Elp5, Elp6, Emc6, Eml2, Enc1, Enkd1, Entpd5, Eny2, Eola1, Epb41l4a, Epha3, Ephb6, Ephx1, Epm2aip1, Eprs1,
Eps8l2, Erbb4, Erbin, Ercc6l2, Erg, Ergic1, Eri2, Erlec1, Ermard, Ero1a, Ero1b, Espn, Esrra, Esrrg, Etfdh, Evpl, Exo5, Exoc3l2, Exosc1, Exosc9, Exph5, Extl1, Faap20, Fabp2, Fabp7,
Fads3, Fam110a, Fam114a1, Fam117b, Fam13a, Fam220a, Fam222b, Fam234b, Fam32a, Fam43a, Fam53b, Fam76a, Fam89a, Fam89b, Fam8a1, Farp1, Farp2, Farsa, Farsb, Fastkd2, Fastkd3, Fastkd5, Fat1, Fbh1, Fbxl17l1,
Fbxl4, Fbxo11, Fbxo33, Fbxw17, Fcrla, Fer, Fgd4, Fgf1, Fgf21, Fgl2, Fhip1b, Fip1l1, Fkbp2, Fkrp, Flii, Flnc, Flot1, Flvcr2, Fmo3, Fmr1, Fn3k, Fndc3a, Fnip1, Fnip2, Fnta,
Fntb, Folr1, Foxa2, Foxe1, Foxh1, Foxk2, Foxp2, Frat2, Frk, Frmd8, Frrs1, Fundc2, Fxyd1, Fxyd3, Fyco1, Fzd4, G0s2, Gabarapl1, Gabbr1, Gabra3, Gadd45a, Galnt1, Galnt2, Gar1, Gars1,
Gart, Gas6, Gatd3a, Gbe1, Gbp7, Gcc2, Gck, Gclc, Gcnt1, Gcnt3, Gdf11, Gemin2, Get1, Gfra1, Ggn, Ggt1, Ghrl, Gid4, Giot1, Gjd3, Gkap1, Gla, Gldc, Glrx3, Glyctk,
GM11808, GM20498, Gm2a, GM44505, GM50478, Gmcl1, Gmfb, Gmppb, Gnai3, Gnl2, Golph3l, Golt1b, Gorab, Gorasp1, Got1l1, Got2, Gpat4, Gpatch4, Gpc4, Gpcpd1, Gpkow, Gpld1, Gpr68, Gprasp2, Gps1,
Gpt, Gpt2, Gpx2, Gramd2b, Gramd4, Grb7, Grem2, Gria3, Grin2c, Grm8, Grtp1, Gsdma, Gse1, Gsg1, Gsr, Gss, Gsta3, Gsta4, Gstm3, Gstm4, Gstp1, Gstp3, Gstz1, Gtf2f1, Gtf2h4,
Gtf2i, Gtf3a, Gtse1, Gucy1b2, Gucy2c, Gulo, Gypc, H1f6, H2al2l, H2ap, H2AW, H2bl1, H6pd, Hacd2, Hacd3, Hacl1, Hadhb, Hamp, HAND2OS1, Hapln3, Hbb-b1, Hcfc1, Hcfc2, Hcn4, Hdac2,
Hdgfl3, Hdhd2, Heatr1, Heatr3, Heatr5a, Hebp2, Heca, Hectd1, Heph, Herc2, Herc4, Hes3, Hexim1, Heyl, Hibadh, Higd1a, Hipk3, Hjv, Hmgcr, Hmgn3, Hnf4a, Hnrnph1, Hnrnpu, Hnrnpul1, Hook1,
Hook3, Hpf1, Hprt1, Hps6, Hs2st1, Hsd17b10, Hsd17b2, Hsd17b6, Hsd17b7, Hsdl2, Hsf2, Hsp90ab1-ps23, Hspa14, Hspb1, Hspb6, Hspbp1, Hspd1, Htatip2, Htatsf1, Hyal3, Hycc2, Hykk, Hyou1, Ica1, Icam1,
Id1, Id4, Ier2, Ier3, Ifgga2l1, Ifi30, Ifi35, Ifit2, Ifitm3, Ifnar1, Ifnar2, Ifrd1, Ifrd2, Ift122, Ift52, Ift81, Igf2bp3, Igf2r, Igfbp1, Igfbp2, IGHM, Igsf8, Igtp, Ikbip, Ikzf5,
Il11ra1, Il17ra, Il1r1, Il23a, Il6r, Ildr2, Ilf2, Immp2l, Impdh2, Inhbc, Inhbe, Inip, Inka1, Inka2, Inmt, Inpp1, Insig2, Ints4, Ipo11, Ipo4, Ipo5, Iqgap2, Irak1bp1, Irak2, Irf6,
Irgm2, Irs1, Irs3, Irx3, Isoc1, Isoc2a, Isoc2b, Itfg2, Itga6, Itga7, Itgav, Itgb1bp1, Itih1, Itm2c, Itpk1, Itpr2, Itsn2, Ivd, Izumo4, Jag2, Jam2, Jam3, Jcad, Jkamp, Jmjd1c,
Jmjd6, Josd2, Jun, Kank1, Kank2, Kat2b, Katnb1, Kcmf1, Kcnc3, Kcne2, Kcnj15, Kcnk4, Kcnk5, Kcns1, Kdm2a, Kdm5b, Kdm6a, Kdsr, Keap1, Khnyn, Kiaa0040, Kiaa1191, Kif11, Kif12, Kif16b,
Kif3c, Kifap3, Kifc2, Kifc3, Kin, KIS2, Klc2, Klf10, Klf11, Klf6, Klhl15, Klhl24, Kmt2e, Kng2, Knop1, Krcc1, Krr1, Krt18, Krt19, Krt20, Krt87, Krtap1-5, Ktn1, Kyat1, L2hgdh,
L3hypdh, L3mbtl2, L3mbtl3, Lama1, Lama5, Lamc2, Lamp2, Lancl1, Laptm4b, Lcn2, Ldhd, Lect2, Lemd3, Lepr, Leprot, Lgals2, Lgals3, Lgals3bp, Lgalsl, Lig4, Lima1, Limk2, Lipc, Llgl2, Lman1,
LOC100909491, LOC100909739, LOC100909928, LOC100910424, LOC100911038, LOC100911627, LOC100911806, LOC100911946, LOC100912305, LOC100912449, LOC100912602, LOC102546432, LOC102546572, LOC102548734, LOC102549483, LOC102550325, LOC102550781, LOC102551211, LOC102551473, LOC102552970, LOC102554355, LOC102554398, LOC102554630, LOC102555078, LOC134484068,
LOC290071, LOC501038, LOC683192, LOC684841, Lonp2, Lox, Lpcat3, Lrba, Lrch1, Lrfn3, Lrfn4, Lrig1, Lrp3, Lrp5, Lrp6, Lrpprc, Lrrc28, Lrrc32, Lrrc51, Lrrc57, Lrrc59, Lrrfip1, Lrtm2, Lsm11, Lsm14a,
Lsr, Luc7l2, Lurap1l, Lypla1, Lyrm2, Lysmd2, Lyst, Macf1, Macir, Macrod1, Mad2l2, Maf1, Mafb, Mafk, Magee1, Mak16, Man2b1, Manba, Manea, Maob, Map1lc3a, Map3k20, Map3k4, Map3k6, Map4k1,
Map4k4, Mapk1ip1l, Mapk3, Mapk8, Mark2, Mars1, Mast2, Mat1a, Mat2a, Mavs, Mbd2, Mbd3l1, Mbnl3, Mboat1, Mbtd1, Mbtps1, Mbtps2, Mccc2, Mcm10, Mcm9, Mcpt1, Mcrip2, Mcu, Mdfic, Mdm2,
Mdn1, Me1, Me3, Med13, Med4, Med7, Med9, Meis2, Mertk, Mesd, Metap1d, Mettl14, Mettl15, Mettl23, METTL7A1, Mfge8, Mfsd6, Mga, Mgat4b, Mgme1, Mgmt, Mgst2, Mical2, Micall2, Micu3,
Mid1ip1, Mid2, Midn, Miga1, Mims1, Mims2, Minpp1, Mios, Mix23, Mknk2, Mkrn1, Mkrn2, Mlec, Mlxipl, Mlycd, Mmd2, Mmp14, Mmp15, Mnat1, Mok, Mpeg1, Mphosph10, Mphosph6, Mphosph8, Mppe1,
Mpv17l, Mrap2, Mreg, Mrm3, Mrpl52, Mrpl55, Mrps18b, Mrps2, Mrps22, Mrto4, Msh3, Msl3, Msrb3, Mt2, Mtch2, Mtdh, Mterf2, Mterf3, Mtf1, Mtfr1, Mtmr2, Mtmr4, Mtmr6, Mtmr7, Mturn,
Muc1, MUP8, Mvb12a, Mvb12b, Mvk, Myadm, Mybbp1a, Mybl1, Mybl2, Mybpc2, Dtnb, Myo18a, Myo1b, Myo1d, Myo1e, Myo5b, Myo7b, N4bp1, Naa15, Naa40, Nab1, Nab2, Nacc2, Nadk2, Naga,
Nagk, NAIP3, Nck1, Ncor1, Ncor2, Ndc1, Nde1, Ndrg3, Ndst1, Ndufaf4, Nectin2, Nectin3, Nek6, Neu2, Neurl3, Nfia, Nfib, Nfil3, Nfkb2, Nfx1, Nfya, Cbfb, Nfyb, Ngdn, Nhej1, Nhlrc3,
Nhsl3, Nid2-ps16, Nifk, Nim1k, Nipal2, Nipbl, Nipsnap1, Nkd2, Nkiras2, Nlk, Nlrx1, Nmd3, Nme1, Nme2, Nme4, Nme6, Nme7, Nnmt, Nnt, Noc2l, Noc4l, Noct, Nod1, Nol11, Nol12,
Nol3, Nol7, Nol8, Nop56, Nosip, Nostrin, Notch4, Nox4, Npas2, Slc66a2, Npdc1, Nphp1, Nptxr, Nr0b2, Nr1i3, Nr2c2ap, Nr2f6, Nr3c1, Nrcam, Nrep, Nrg1, Nsa2, Nsd3, Nsf, Nsmce1,
Nsun2, Nsun5, Nt5c3b, Nt5dc1, Nthl1, Nudcd2, NUDT10, Nudt16, Nudt5, Nufip1, Nup205, Nup210, Nup54, Nus1, Nxt1, Nxt2, Oaf, Oaz2, Obi1, Obp3, Ocel1, Odc1, Oga, Ogdh, Ola1,
Onecut2, Oplah, Optn, Orai3, Orm1, Ormdl3, Osbpl11, Osbpl1a, Osbpl8, Oscp1, Osgin2, Otub2, Otud3, P2rx3, P2ry1, P2ry2, P2ry6, P4ha2, P4htm, Pabir1, Pabpn1, Pafah1b3, Pak1, Pak1ip1, Pak4,
Pals1, Pals2, Pank3, Papss2, Paqr9, Pard3, Parn, Parp9, Parvb, Pawr, Pcgf5, Pcid2, Pcmtd1, Pcmtd2, Pcnx1, Pcsk7, Pdcd2l, Pdcd4, Pdcl, Pdcl3, Pde12, Pde4a, Pde5a, Pde7a, Pde9a,
Pdgfa, Pdgfrb, Pdia3, Pdia4, Pdia6, Pdk1, Pdk2, Pdlim1, Pdp1, Pdp2, Pdpk1, Pdrg1, Pdss2, Pdxkl1, Pef1, Perp, Pet100, Pex10, Pex13, Pfdn4, Pfkfb1, Pfn1, Pgam2, Pglyrp1, Pgpep1,
Pgrmc2, Phaf1, Phc1, Phf12, Phf20, Phf6, Phf8, Phkb, Phlda2, Phlda3, Phtf1, Pias3, Pigc, Pik3c2g, Pik3c3, Pik3r4, Pikfyve, Pilra, Pip4k2a, Pip4p2, Pitpnm1, Pitpnm2, Pkdcc, Pkia, Pklr,
Pla1a, Pla2g12a, Plaa, Plcd4, Pld1, Plekha1, Plekhb1, Plekhh1, Plin3, Plk2, Pln, Plod3, Plpp1, Plpp2, Plpp3, Plscr3, Plvap, Plxnb1, Pm20d2, Pmf1, Pmm1, Pnma1, Pnmt, Pno1, Pogk,
Polb, Pold2, Polg, Polg2, Polh, Polr1d, Polr1e, Polr1f, Polr2a, Polr2m, Polr3f, Polr3g, Pomgnt1, Pop1, Pop7, Pot1, Ppa2, Ppan, Ppat, Ppfibp2, Ppia, Ppic, Ppid, Ppif, Ppil3,
Ppil4, Ppl, Ppm1k, Ppox, Ppp1ca, Ppp1r12a, Ppp1r3d, Ppp1r9a, Ppp2ca, Ppp2cb, Ppp2r1b, Ppp2r2d, Ppp2r3b, Ppp2r5c, Ppp2r5e, Ppp4r2, Ppwd1, Prdm4, PRDX2-PS2, Prdx4, Prdx6-ps2, Prex1, Prickle2, Prkaa1, Prkaa2,
Prkab1, Prkag2, Prkcb, Prmt2, Prmt5, Prmt7, Prodh1, Prom1, Prorp, Prorsd1, Prpf38a, Prps2, Prr12, Prrc1, Prrc2a, Prrc2b, Prrx1, Prss32, Prune1, Psen2, Psmb4, Psmb5, Psmd13, Psmd14, Psmd5,
Psmd6, Psmd9, Psme1, Psme4, Pspc1, Pstk, Ptbp1, Ptbp3, Ptdss1, Pten, Pter, Ptgfrn, Ptgis, Ptk2, Ptk2b, Ptms, Ptpn1, Ptpn11, Ptprc, Ptprf, Ptprj, Ptprs, Ptpru, Pus1, Pvr,
Pwwp3a, Pxdc1, Pxk, Pxylp1, Pygl, Pygm, Qdpr, Qprt, Qrich2, Qrsl1, Qsox1, Qsox2, R3hdm2, Rab11a, Rab13, Rab22a, Rab2b, Rab35, Rab3d, Rab40b, Rab9a, Rabgap1, Rabl2, Rack1, Rad23a,
Rae1, Ralgapa1, Ranbp6, Rangrf, Rap1b, Rap1gap, Raph1, Rasal3, Rasgrf1, Rassf5, Rb1, Rb1cc1, Rbbp6, Rbbp8, Rbbp9, Rbck1, Rbfa, Rbl2, Rbm20, Rbm26, Rbm27, Rbm34, Rbm38, Rbm42, Rbm43,
Rbm47, Rbm48, Rbmxl2, Rbp1, Rbp7, Rc3h1, Rcan1, Rcbtb1, Rcbtb2, Rcc1l, Rce1, Rdx, Reep3, Reep5, Relb, Rem2, Reps1, Retreg1, Rev3l, Rfc2, Rfc3, Rfc4, Rffl, RGD1562890, Rgmb,
Rgs3, Rhbdf1, Rhbdf2, Rhob, Rhobtb1, Rhobtb3, Rhoc, Ric8a, Rida, Rif1, Riok2, Ripk2, Rita1, Rmnd1, Rmp24, Rnaseh2c, Rnd3, Rnf111, Rnf112, Rnf113a2, Rnf138, Rnf141, Rnf144a, Rnf144b, Rnf149,
Rnf151, Rnf152, Rnf168, Rnf169, Rnf19a, Rnf39, Rnf4, Rnf6, Rnh1, Rnps1, Rpa3, Rpl11, Rpl18, Rpl18a, Rpl19, Rpl23, Rpl27a, Rpl37a, Rpl4, Rpl41, Rpp40, Rps15, Rps15a, Rps16, Rps27l,
Rps3, Rps6kb1, Rps8, Rpusd3, Rragc, Rrp1, Rrs1, Rsbn1, Rsrc2, RT1-CE5, RT1-M3-1, Rtf1, Rtn4, Rtn4rl1, Rtp3, Rtp4, Rufy3, Ruvbl2, Rwdd2b, S100a10, S100a13, S100a16, S1pr1, S1pr2, Sac3d1,
Sack1h, Sarnp, Sat2, Sbf1, Scaf8, Scamp5, Scarb1, Scfd2, Sclt1, Scn1b, Scn2b, SCPRO2, Scrib, Scrn1, Sct, Scyl3, Sdad1, Sdc1, Sdc2, Sdcbp, Sdf2l1, Sdha, Sdr39u1, Sds, Sebox,
Sec11c, Sec13, Sec22b, Sec24b, Sec24c, Sec24d, Sec31a, Sec63, Secisbp2l, Sel1l, Selenop, Selenos, Senp2, Senp3, Senp7, Sephs1, Serf1, Serf2, Sergef, Serpina7, Serpinb1a, Serpinb7, Setd4, Setd5, Sez6,
Sf3a3, Sfpq, Sfswap, Sft2d2, Sfxn1, Sfxn5, Sgca, Sgcb, Sgtb, Sh2d4a, Sh3bp2, Sh3bp5, Sh3glb1, Shb, Shmt2, Shpk, Sigmar1, Sik2, Sike1, Siral2, Sirpa, Sirt4, Skap2, Slc10a2, Slc12a4,
Slc12a7, Slc13a5, Slc16a10, Slc17a3, Slc17a4, Slc17a5, Mtx1, Slc1a5, Slc20a1, Slc22a17, Slc22a25, Slc22a4, Slc22a8, Slc24a1, Slc25a13, Slc25a16, Slc25a23, Slc25a28, Slc25a3, Slc25a44, Slc25a48, Slc25a51l1, Slc27a3, Slc2a5, Slc30a10,
Slc30a5, Slc30a6, Slc30a7, Slc31a1, Slc31a2, Slc35a1, Slc35d2, Slc35e3, Slc35f5, Slc37a4, Slc38a6, Slc39a10, Slc39a4, Slc39a6, Slc3a2, Ca1, Slc43a1, Slc46a1, Slc46a3, Slc48a1, Slc4a4, Slc5a1, Slc5a2, Slc5a6, Slc60a2a,
Slc66a3, Slc6a13, Slc6a4, Slc6a8, Slc6a9, Slc71a2, Slc8b1, Slc9d1, Slco1b2, Slco2b1, Sltm, Smad2, Smad4, Smad7, Smarca2, Smarca5, Smarcb1, Smarcd3, Smc1a, Smc6, Smco4, Smim1, Smim14, Smim20, Smim22,
Smim7, Smn1, Smoc1, Snap29, Snapc2, Snhg11, Snrnp25, Snrpa, Snrpb2, Snrpd2, Snrpd3, Snx10, Snx11, Snx14, Snx18, Snx6, Sobp, Socs2, Socs5, Sorbs1, Sos2, Sost, Sowahc, Sox17, Sox4,
Spart, Spast, Spata13, Spata33, Spata7, Spcs1, Spin2b, Spink1, Sppl2a, Sppl3, Spring1, Sprn, Spryd3, Spsb1, Spsb4, Sptan1, Sptbn1, Sptssa, Sqor, Srcin1, Srek1, Srfbp1, Sri, Srp54a, Srp68,
Srsf10, Srxn1, Ssb, Ssr2, Ssr3, Sstr1, St3gal1, St3gal4, St6galnac6, St8sia1, St8sia2, Stab1, Stac3, Stard13, Stard4, Stat1, Stau2, Steap3, Stim1, Stim2, Stimate, Stk17b, Stk24, Ston2, Stra6l,
Strn, Strn4, Stt3a, Stt3b, Stx2, Sub1, Sucla2, Suclg2, Sugct, Sulf2, Sult1c2a, Sult2a6, Sumf1, Surf4, Surf6, Svop, Syap1, Syne1, Synj1, Synj2, Tada1, Taf1, Taf11l1, Taf1c, Taf4,
Taf5, Tagln2, Tango2, Taok3, Tardbp, Tars1, Tatdn2, Tbc1d1, Tbc1d14, Tbc1d19, Tbc1d23, Tbccd1, Tbcel, Tbkbp1, Tbl1xr1, Tbx1, Tbx3, Tbxas1, Tceal1, Tcf12, Tcf7l2, Tchp, Tcp11l2, TCPM1, Tdg,
Tdp1, Tdp2, Tead2, Tekt4, Tenm4, Tent2, Tent5a, Tent5c, Terf2ip, Tet2, Tet3, Tex264, Tfcp2, Tfcp2l1, Tff3, Tfpt, Tgfb1, Tgfb2, Tgm1, Tgm2, Tgs1, Thbd, Them4, Thnsl1, Thoc1,
Thoc2, Thoc5, Thoc6, Thop1, Thrsp, Thumpd1, Thumpd3, Thyn1, TIC1, Timm17a, Timm22, Timm8b, Tiparp, Tk1, Tkfc, Tkt, Tle4, Tln2, Tlr4, Tm9sf3, Tma16, Tmbim6, Tmbim7, Tmcc3, Tmed5,
Tmed9, Tmem106a, Tmem106b, Tmem120a, Tmem131, Tmem135, Tmem140, Tmem143, Tmem163, Tmem183a, Tmem184b, Tmem184c, Tmem209, Tmem245, Tmem256, Tmem263, Tmem268, Tmem33, Tmem38b, Tmem41b, Tmem43, Tmem51, Tmem86a, Tmem97, Tmod1,
Tmsb15a, Tmx4, Tnfrsf12a, Tnfrsf9, Tnk2, Tnrc6a, Tob2, Tomm5, Tomm6, Tor1aip2, Tox3, Tp53inp1, Tpi1, Tpm3, Tpp2, Tppp, Tpr, Tpsb2, Tpst1, Tra2a, Traf1, Traf3, Traf3ip2, Traf4, Trappc11,
Trappc12, Trappc4, Trhde, Trib3, Trim2, TRIM34B, Trim37, Trim5, Trip10, Trip6, Trit1, Trmt1, Trmt10a, Trmt61a, Trpm4, Trpm7, Trub1, Tsc1, Tsc22d1, Tsc22d3, Tsen2, Tshz1, Tslig2, Tspan12, Tspan8,
Tspan9, Tspo, Tsr1, Tssc4, Tstd3, Tsx, Ttbk2, Ttpal, Tubb4b, Tubb6, Tubgcp2, Tulp3, Tusc3, Tut4, Twf1, Twnk, Txlng, Txnrd1, Txnrd2, Tyk2, Tyms, U2af1, Uba5, Uba7, Ubac1,
Ube2d1, Ube2e3, Ube2h, Ube2k, Ube2n, Ubl3, Ubl4a, Ubn1, Ubn2, Ubp1, Ubqln2, Ubr1, Ubr2, Ubr3, Ubxn4, Ubxn6, Uck1, Uckl1, Ufd1, Ufl1, Uggt1, Ugp2, Ugt2a1, Ugt2b1, Ugt2b34l1,
Ulk2, Umps, Unc119b, Unc45a, Unc5cl, Upf3a, Uri1, Uroc1, Use1, Usf3, Usp12, Usp3, Usp32, Usp33, Usp38, Usp46, Usp48, Usp8, Usp9x, Utp20, Utp25, Utp4, Vamp5, Vars2, Vdac2,
Vegfb, Veph1, Vgll4, Vnn1, Vps13b, Vps26b, Vps36, Vps37b, Vps4b, Vsig10, Vwa3a, Vwa8, Vxn, Wapl, Wars1, Wasf1, Washc1, Washc4, Wdr11, Wdr12, Wdr3, Wdr31, Wdr43, Wdr48, Wdr73,
Wdr74, Wdr81, Wdtc1, Wfdc21, Wnk1, Wrn, Wsb2, Wtap, Wwc3, Xiap, Xk, Xkr8, Xrcc5, Xrn2, Ybx3, Yeats4, Yrdc, Ythdf3, Ywhab, Ywhaz, Zbtb20, Zbtb34, Zbtb43, Zbtb5, Zbtb6,
Zc3h7b, Zcchc10, Zcchc24, Zdhhc13, Zdhhc2, Zdhhc23, Zeb2, Zfand4, Zfhx3, Zfp143, Zfp202, Zfp207, Zfp217, Zfp219, Zfp266, Zfp280d, Zfp281, Zfp296, Zfp36l1, Zfp385a, Zfp420, Zfp422, Zfp467, Zfp503, Zfp511,
Zfp532, Zfp568, Zfp648, Zfp654, Zfp655, Zfp664, Zfp688, Zfp697, Zfp703, Zfp717, ZFP750, Zfp770, Zfp846, Zfp933, Zfp955a, Zfp958l1, Zfyve19, Zfyve21, Zhx1, Zkscan1, Zkscan5, Zmat1, Zmat3, Zmiz2, Zmynd8,
ZNF638, Zng1a, Znhit6, Znrd2, Znrf1, Znrf2, Zpr1, Zscan12, Zscan5b, Zswim7, Zwint, Zzef1
